Arhgap5 KD mouse GSE53388 sample 2619
Mus musculus, Enrichr library Gene Perturbations from GEO

Study: GSE53388
Set type: genes differentially expressed after knockdown, knockout, mutation or overexpression of the named gene
Resource: http://www.ncbi.nlm.nih.gov/geo/

Up-regulated or higher (273):
Slc16a13, C78115, Bco2, GM19831, Klra2, AI426330, Capn3, Clec4a3, Ccdc51, Klra5, Cavin3, Dmap1, Khdc1b, Clec10a, Kbtbd7, Slc17a6, Hgfac, Wnt1, Dnajc12, D5Ertd683e, Ca5b, Il23a, Cimip5, Gm19313, Ccr2,
Scgb3a1, Bco1, Zfta, Tmem88, Rnd2, Myom1, Zfp959, Eif2s3y, Slc6a12, Upb1, 4933405E24Rik, Tenm4, Haghl, Ggcx, Gzmm, Mmp13, Serpinh1, Ear12, Pnldc1, Skp2, Olr1, Orly, Fnip2, Crybg2, Spta1,
Ebi3, Atp6v0e2, C030026M15Rik, GM19827, Clcnkb, Chac2, Iffo2, Ppfibp2, Cdh17, Milr1, Aif1, Exph5, Akr1b8, Morn4, Csrp1, Galm, 2610028H24Rik, Lipo1, Hdc, Usp53, Tifa, Tlcd2, 2810408I11Rik, 5830408C22Rik, Arl15,
Brme1, Hesx1, D2Ertd173e, Dkkl1, Timp1, Adh4, Klra18, Ccdc28b, Lgals7, Rnase4, Vmn2r96, Cradd, Defa3, Plek2, Dclk1, C3, H3c4, Ddx3y, Bdh2, Zfyve9, Jup, Ptpn3, Uty, Igsf6, Galnt9,
Bcl2l1, Slc41a2, Tasl2, Miso1, Tnfsf11, Usp2, Enkur, 4833403J16Rik, Gstt3, Zfp58, Cpa2, Rbbp9, Lair1, Btnl9, LOC553093, 9030420N05Rik, Idi2, Stard10, Rasl12, Spib, Ube2l6, Gm17586, Ccl9, Pak6, Chil3,
Pira1, Klrb1b, Zfp119b, Nupr1, Prss2, Gdf9, Ctse, Scin, SIGLEC5, Tiam1, Pls1, Khdc1a, Slc6a13, Zfp119a, Ccn4, 9330179D12Rik, Ccr3, Supt4a, Pex12, Susd2, Arf2, 4930481A15Rik, Zfp395, Ly96, 2310034G01Rik,
A430028G04Rik, LOC100502705, Trim72, Gvin5, Akr1c18, Ammecr1, Prss30, Trim16, Jazf1, Anxa1, Cacna1s, Spaca9, Mir155, Gm4251, Trgv3, Dynlt2b, Zfp867, Tlr7, Tpm2, Csf2, Prss50, Zcchc18, Tnfrsf13b, Hfe, 9430034F23Rik,
St6galnac6, Trim66, Gm15706, Apoc2, P2ry6, Cd70, Uros, Dusp14, Depdc7, Cntln, 4930519N06Rik, St7, 1110046J04Rik, Mob2, Inafm2, Hbegf, Glrx, 1700012D01Rik, Alpk2, Gng4, Ca2, Atp6v0d2, A930012O16Rik, BC028528, B230117O15Rik,
Klrc3, P4ha2, Gpm6b, Zfp146, Zxda, Zfp428, H2bc23, Gimap5, Hbb-b1, Ptprv, Il18, Irak2, Unc13b, Smim48, Igfbp7, Lratd1, Thap6, Sult2b1, 2010320M18Rik, Apoe, Fbxo17, Vgll3, Gpr155, Mamdc2, Zfp935,
Gm46901, Serpinf1, Tnfrsf23, Gm20777, Gm9779, Thg1l, Il20rb, Dennd3, Slc5a11, H2-Q10, Piwil2, F2rl2, Gm20204, Il4i1b, Chac1, Kdm5d, Clec4n, 2210402A03Rik, Klra17, Ifitm10, C80425, LOC100505274, Kcnu1, Hba-a2, C1qa,
Ralgapa2, Ubtd2, LOC102634034, Armcx6, 4833447P13Rik, Lipg, BB283564, P3h2, Rnd1, Dhrs13, Grk5, Stab1, Ugt1a10, Zkscan5, Slc15a3, Wnt10a, Pdgfb, Rbp1, Gm20747, Ifitm6, Lbhd2, Bcl6b, Gstm2

Down-regulated or lower (327):
Pdk4, AY702103, 2700078F05Rik, Il10, Zscan4a, Rasl2-9, Grik1, Slc7a9, Uba52, C77815, Eppk1, 6430711C07Rik, Adamtsl2, 2600014E21Rik, Gm2087, Mkx, Mup7, D8Ertd620e, Cyp2c65, 4933406F09Rik, Tsga13, Rpl38, C76472, 9830004L10Rik, Mir124-2hg,
6430598H11Rik, Scart2, Ly6a, LOC552908, Lix1, Lrrc37, 6030407O03Rik, Nap1l3, Fbn2, Fam216b, 1700066D14Rik, 4922502B01Rik, Speer4a2, Gm5083, 1700091H14Rik, Slc22a29, 4933402C05Rik, Adamts19, 1700061I17Rik, Svs3a, BC040756, 3110037L02Rik, Sfrp2, Gm2137, Gm2192,
Dcn, C6, 9430081I23Rik, Semp2l2b, 4933438K21Rik, Hoxc13, Nhlh2, Vegfd, Bend7, AU014876, Gm19600, Paqr9, Smr3a, AA517858, Cyp3a16, St6galnac3, 5730510P18Rik, W91776, Gm15085, Rpl31-ps1, 1500002K03Rik, LOC432459, Pgbd1, Gm4632, Hoxd3os1,
Slc23a4, Jchain, Creb5, Zfp352, AU022229, 9430011C21Rik, Gpc4, Rplp2, Gm10791, 4921522P10Rik, D7Ertd495e, 2900092N22Rik, LOC624295, Eef1a1, Nsg2, 1700003I16Rik, Abcc2, Nanog, Gm11783, Snord116, Gm4354, Obox1, D030007L05Rik, Rai2, C79743,
Erich6, Nckap5, 1700066C05Rik, C85163, Hoxd10, Zfp600, Zim3, Gm2897, Xist, D15Ertd50e, Mup10, 4930442G10Rik, 9130414P19Rik, Igkv8-30, A230058F20Rik, Ugt2b37, Pam, Mansc1, Vmn1r14, B430319H21Rik, 3110009F21Rik, Pramel38, Gm38403, A230051N06Rik, AI132709,
E130014H10Rik, C78891, D7Ertd661e, A730062M13Rik, Slc5a4a, 1700010N08Rik, Gm20555, Paupar, 4930573O21Rik, D12Ertd247e, Gm10375, Gm1971, Gm6556, Speer8-ps1, Galnt18, Rps6-ps4, AA407107, 5330439K02Rik, Sowaha, Capza1b, Btbd35f5, Grem1, Cylc1, D8Ertd28e, Magea5,
1700025K04Rik, Sat2, Cplx3, Epgn, Cimip6, Vmn2r49, Matn1, Adam34, 2610317O13Rik, 4921508M14Rik, 9230110F11Rik, Ppp1r2-ps7, G730007D18Rik, Lad1, Rnf182, 1700040G22Rik, Celf5, Gm15663, Gm15527, Tmem132c, Zfhx3, AU022332, Gabra5, Fbxo43, Xkr6,
4930413F20Rik, C80060, Gm10409, Hao1, Foxq1, Timd7-ps, 4933433M23Rik, 4930422I22Rik, Ptcra, C80171, Speer4b, 2700008E08Rik, 4930589P08Rik, C77905, Gm13238, GM10047, Trank1, AL023051, Hoxc8, C78760, AU019796, D3Ertd162e, D10Ertd43e, 4922502N22Rik, Atp8b1,
D4Ertd571e, 5830477G23Rik, 3930402G23Rik, Pramel26, D2Ertd501e, Gm7582, D3Ertd547e, A230065C20Rik, Pate6, 3110005L24Rik, LOC552911, BC080696, GM7844, C77370, C87414, 2900017F05Rik, 6330415B21Rik, 1700019M22Rik, CML3, 5330431K02Rik, 5730419F03Rik, Eif1ad6, Rtp3, Ppp1r3d, B430316J06Rik,
5730507C01Rik, GM20213, Dmrta1, 1600022D10Rik, Chchd2l2, Igfbp5, GM10114, 4921522E08Rik, A230056J06Rik, Gzma, 3010001F23Rik, Prp2, Tex55, Vwc2l, Nudt12os, C77581, 2700079J08Rik, Drd1, E330037M01Rik, Usp17la, Gm1549, Srrm4os, 1700003G18Rik, Nkapl, C030014A21Rik,
4930549O18Rik, Obox3, Gabrb1, Tdrd12, Zfp640, Ugt2b36, 1700007E05Rik, Veph1, Kctd16, Slc22a22, Smco2, AI596198, 9530034D02Rik, Hspb1, Tmsb4x, Gm11346, 3110053B16Rik, C79240, Gm11266, S1pr1, Pakap, Slc12a3, Cfap161, D8Ertd67e, Ptchd4,
E330013P04Rik, C77058, Crhbp, AU021889, Gm10482, 2610028L16Rik, Aknad1, Clec2g, Grm5, Cyp26a1, 5430402E10Rik, Bhmt, 4930542D17Rik, Psg28, D330005C11Rik, LOC102633825, D2Ertd623e, C77068, Or5d18, A930002I21Rik, D530014G21Rik, 9330159M07Rik, B130021B11Rik, Gm10335, C79246,
2610312I10Rik, 4933411B09Rik, Rpl31-ps12, 5730407I07Rik, C86400, Aass, C79685, Gm17733, Wt1, 4933405D12Rik, Prol1, Or13c7b, Tspyl5, B830004H01Rik, Catspere2, GM11237, Gm3373, Fat3, 5930427L02Rik, 1700049E17Rik2, Igkv6-23, Gm16405, Zglp1, Bex4, AA763521,
Hspa1b, Trat1
